Lapatinib ditosylate_SW48
Homo sapiens, Harmonizome dataset Tahoe Therapeutics Tahoe 100M Perturbation Atlas

Lapatinib ditosylate perturbation in SW48 cell line (Tahoe Therapeutics)

Set type: drug perturbation
Association: gene-drug perturbation associations by differential expression of gene following drug perturbation
Measurement: gene expression by RNA-seq

Increased expression (100):
ATXN1, EGR1, TPT1, EEF2, GAPDH, EGFR, HSPA8, ACTG1, EMP1, PABPC1, LAMC2, KLF6, ANXA2, SGPP2, RPS8, TMSB10, RPL35A, NR4A1, AHNAK, RPL26, ITGA2, CTSB, RPL23, CD36, LDHA,
PHLDA1, EEF1A1, LAMA4, CLIP2, HMGA1, EEF1G, NCEH1, HSP90AB1, ACTN4, SQSTM1, RPS12, CD9, MPP2, HSP90AA1, FAT1, RPL12, FHL2, ZHX2, DYNC1H1, RPS3, RPL13A, HNRNPA1, HIVEP2, ERO1A, FTH1,
NAALADL2, FOS, RPL31, LOC102724023, MYO5B, CANX, POTEF, BIRC3, UBC, SGMS2, ZFP36L1, SLC2A1, TGFBR2, SEPTIN9, LOC112694756, MAN1A1, ITPKC, LMO7, HSPA5, CALU, EXT1, P4HB, DSG2, S100A6, SYNE2,
NDRG1, RPL5, SNX9, POLR2A, PPP3CA, EPHA2, RPL34, RPLP0, SAMD4A, RACK1, FLNA, ENO1, LPP, RPS13, RPL17-C18orf32, RPS29, MACF1, GCLC, CALR, RPL35, RPS25, RPL36, CMIP, OSBPL10, MBOAT2

Decreased expression (100):
PTMA, RBM25, CD55, FRAS1, SERPINB1, EREG, TAF1D, TOP1, ITPRID2, RBM39, NPM1, GOLGA4, PPP2R2A, SETD5, LUC7L3, ZMYM2, GARS1, OSBPL3, COG5, FERMT1, CCNL1, PDE4B, SREK1, MTAP, PNISR,
CDC73, PDLIM5, PTBP2, BBX, HDAC2, GSK3B, TRA2A, MDM2, MTHFD1L, KDM6A, BRWD1, THSD4, EWSR1, NEK7, LRPPRC, FNDC3B, G2E3, MED13L, SRSF11, RFX7, SLCO1B3-SLCO1B7, SEC63, RBM26, ZFC3H1, LUC7L2,
PSPC1, WAC, SLMAP, NCOR1, RBPJ, CEP152, RANBP9, SNX5, BIRC6, PRRC2B, THOC2, XPO1, STRN3, PALS2, KMT2E, ECPAS, PTK2, SMCHD1, RNF145, PTPN12, TXNRD1, TCERG1, SCD, PAN3, ZNF207,
RALGPS2, DDB2, KPNA1, NKTR, SYNCRIP, CMSS1, ACBD6, MAP4K5, UBAP2, SLC25A36, HOOK3, CNOT1, SCAF8, MARS1, ZBTB7C, RPS24, NFIA, NOP58, TMEM39A, SRPK1, CD46, KLF3, ANKRD17, SFPQ, SRRM1
